Set: CDK8 knockdown human GSE19199 sample 1896
Species: Homo sapiens
Database: Enrichr library Gene Perturbations from GEO
Study: GSE19199
Set type: genes differentially expressed after knockdown, knockout, mutation or overexpression of the named gene
Resource: http://www.ncbi.nlm.nih.gov/geo/

Up-regulated or higher (392):
ZNF608, ABCC3, HEPH, GSDME, CALD1, EFNB2, ANTXR2, POPDC1, ROCK2, TLE1, SERPINE1, AOAH, PLEKHA6, IRS1, BMP4, MCAM, C2orf15, PLEKHB1, ZMAT3, SMARCA2, ATXN1, KIF3C, SNTB1, CCDC146, KRCC1,
NAALADL2, BCL2L1, TP53I3, FGFBP1, PDLIM1, KLRC4-KLRK1, ITGB4, EPHA2, AGRN, ITGB5, HES1, FANCF, AXIN2, PIK3R1, NHSL1, F2R, TNFSF18, NTN4, IGF1R, APOBEC3C, RBBP8, JCAD, ZFP36L1, SNX30, F3,
MICAL1, TIGAR, LINC00326, LRIG1, ST8SIA6, SLC2A12, DCUN1D3, RHOU, KIAA0040, CPEB2, CAP2, DOCK5, EIF4E3, ABTB3, CDK6, DDIT4L, SEMA3A, TNS4, SERPINB5, ZNF704, CDIN1, TIMM17B, CFAP68, ODF2L, LAMB1,
MTCL1, KLRC3, SLIT2, LGMN, DCLK1, DPYSL3, FHOD3, PRICKLE1, TCF21, FRMD4B, MAML2, ABLIM1, IGSF3, ARHGAP42, PTCHD4, DAPK1, BZW2, HTR7, TGFA, CDC42BPA, SLC39A8, DSC2, B3GALT1, TMEM139, ARNT2,
TMEM63A, ZFP64, GABRG2, RNF43, FHDC1, MRPS31P5, MYBL1, PTPRJ, CABLES1, MSX1, ST6GAL1, PKIB, CD24, RGS6, IFIT1, GCH1, RAB31, PIK3R3, ZNF827, FASN, TNS3, GPC4, KRT7, HOXA4, ANO1,
TSPAN12, SKIC3, ENTREP1, KIAA0825, IL17RD, MAMDC2, PRKD3, JAG1, ZC4H2, SGPP2, SULF2, NECTIN3, EHF, TMEM63B, GRAMD2B, TNFSF4, FERMT1, KLRK1, STXBP6, KLRC4, CHTF8, ARSJ, GPM6A, ZNF713, MEIS2,
LOC100233156, STYK1, THSD4, MISP, MOB3B, TRIM2, GAB2, CNTNAP3, SMAD7, SKIL, TP53INP1, COL17A1, TNIK, MIR198, ARSD, SIPA1L2, VSNL1, ALDH1A3, ANKMY2, CUEDC1, ANKEF1, SYNE2, SMAD3, LONRF3, TUBA1A,
TINAGL1, GPRC5A, FAM120B, GPR15, LTBP1, CEACAM1, TSHZ1, RND3, ALPK2, PTPN12, TSGA10, PLCE1, SLC44A5, TEAD2, BDNF, KCTD15, PLEKHG1, ZHX2, SLC16A5, KDM7A, INPP4B, TBPL1, TM4SF18, ST6GALNAC3, LOXL2,
PDE5A, RCAN2, CHD7, ENPP1, ZNF675, WLS, BAMBI, PSTPIP2, RNF145, DOCK4, ITGB8, TC2N, AHNAK2, FLNA, GNAL, MKNK2, PELI2, ARHGEF3, PLA2G7, SOX9, TOM1L2, SORBS1, SH3TC2, ST6GALNAC2, PDLIM5,
MB21D2, PRDX6, ATOX1, TIPARP, KLHL24, CRYL1, EDNRA, FGD6, ANXA2P1, PTGR3, DHRS3, THBS1, CDH3, PDCD6IP, TMEFF1, IFI44, TMSB4X, SH3BP4, KNOP1, PLEKHA2, RBP1, RESF1, MRAS, TMC5, PTK7,
SOX4, ANKIB1, GRB10, SH3PXD2B, ZNF217, ID1, MECOM, SPTBN2, SLC39A10, NETO2, TARBP1, PRKAA2, SNN, ANXA1, SLX4IP, TRIM13, HGSNAT, ZDHHC2, NEK3, MIR1287, PXDN, ZNF658B, EPB41L4A, C6orf52, SLC1A3,
SATB2, PIK3IP1, AQR, KLF6, DRD1, LHFPL2, FRMD5, JRKL, NEBL, IAH1, TNFRSF21, PPARG, GNG2, CAMK2D, SKAP2, TAGLN2, MIR221, NREP, TBX3, PRKG2, ETV4, DPYSL2, GLYR1, MSRB3, MMD,
INPP5D, ANXA3, CD44, CEMIP, ZBED2, EMP1, MMP14, LPP, SCRN3, PLD1, SLC2A1, KHDRBS3, CDK14, VPS41, SLC16A9, PMEPA1, TMSB15A, SYTL3, FGF9, TANC1, SLCO1B7, RHOBTB1, RGCC, REPS2, GALNT10,
TCF12, SMAD6, MTUS1, ZBTB38, POC1B-GALNT4, SLC5A1, SOCS6, ABCA1, TMSB4XP2, SAMD4A, ARL4C, ARHGDIB, SLCO3A1, PPP3CA, GRIN2B, KLF4, MAP1B, TGFB2, DENND2B, NRG1, MAP3K1, DDHD1, ACER2, ADAM19, PKN1,
PRSS23, TRIB2, ETS1, PROM1, SPARC, TTLL7, OTUB2, GREB1, GXYLT2, DUSP4, YLPM1, PLK2, TMSB4XP6, GLIS3, ID3, TMEM232, PODXL2, AADAT, SEMA3C, PAPSS2, PPIL2, THRB, PDE3B, SMURF2, GALNT4,
PARVA, MALT1, ARL4D, L1CAM, PRXL2A, PRKACB, WDTC1, ABHD10, TSPAN13, ADGRF1, DKK1, CMTM7, SEZ6L2, SLFN5, RASGRP1, MIR622, ASAP2

Down-regulated or lower (207):
CTNNAL1, USP28, KRT23, CDK1, STAMBPL1, ZNF350, TAF5, PRR11, RHOBTB3, FRRS1, ETV1, ARAF, MYH15, ZCCHC8, DLEU2, ESPL1, DUSP2, ATP11B, MNS1, STOM, ALDOC, ANKRD22, SYBU, NDUFS1, P4HA1,
UTP4, CAV1, PALLD, MTHFD1, CCT4, SERPING1, SMIM14, CDC25C, MKI67, ZNF234, DNAJC2, TAF1B, FER1L4, CA11, NQO1, RADX, HIBADH, KDSR, ZFP36, PABIR2, MYO9A, NR3C1, FABP5P3, SPTSSB, APBB2,
ARHGAP11A, BNIP3, ZNF614, PRAF2, CRABP2, GRK2, KIF11, RNF128, NMU, NFIB, SCG2, TACSTD2, HLA-DRA, UXS1, AASDH, HMGB2, CDC20, GGH, H2BC14, TANK, MAOB, CDC23, HFE, SEC31A, NOLC1,
LIMA1, TMT1A, TLR6, LOC389834, BTN3A3, RPS6KA1, LIFR, ZNF780B, JMJD1C, CEP135, TCEA3, WASHC3, HIPK3, RUMY4, SWAP70, EIF5A2, HK2, GOT1, ZNF701, GK, TGFB1, NR2F2, STRN3, PON3, RGS2,
NOL9, CAV2, NEIL3, ZNF502, MEF2C, CYP4F11, RPS6KA5, ABCB1, CEP152, JUNB, PERP, NAB2, TFRC, SGK3, SLC38A5, MBOAT1, NFIA, NEK1, OR51B2, MPP7, IFITM1, PRC1, TMEM192, PPP6R3, SLC4A7,
TBC1D19, PAM, MAP3K20, TGFBR3, SESN3, CFL2, ADAM15, SNRNP48, EFR3A, TTK, SNORD51, NUF2, ODAD2, EGR2, KIF14, USP53, CDK8, EGR1, PXK, BTN3A2, FOSB, PBX1, PTPN13, RFC5, MAGI1,
DDX60L, AGL, CCAR2, CCDC50, TK1, NDUFC2, S100A14, NCAPD2, E2F8, TRIM38, ORC2, PCNX1, MKX, SELENOP, FOS, SKA2, KIF20B, CLU, CST6, SLC2A3, DDIT3, GAS6, G2E3, GCNT3, CENPH,
PWP1, ANKRD13A, DHRS2, RUNDC3B, H2AC13, RUMY1, NUSAP1, BEND6, HMMR, GEM, PDGFC, ARHGAP19, AMPD3, TFAM, NDE1, AFF4, CENPE, RNF141, DPP4, ANKRD29, NUP62CL, ADIPOR1, NR5A2, PDK1, GAS2L3,
CARNMT1, RIBC2, CCL4, MT2A, ZNF566, ATG12, DEPDC1
